ST-91
Homo sapiens, Enrichr library LINCS L1000 Chem Pert Consensus Sigs

Set type: genes differentially expressed after treatment with a drug or compound
Resource: https://maayanlab.cloud/sigcom-lincs/#/Download

Up-regulated or higher (245):
SDC1, TOR1B, FASTKD5, COL10A1, GSTM3, KLF10, TRAPPC2, SCGB2A2, SORBS1, UFM1, FBLN1, MAP4K4, DENND1B, HAL, EGR3, DPY19L1, BCAR3, NR2F6, RSRP1, NFKB2, POF1B, SDC4, IRF7, EHD1, PID1,
SOX9, SET, EIF1AX, FLRT3, IFI30, TST, PHLDA1, SH3BGRL, CRYBG1, BST2, DCUN1D4, ZFP36L2, DOCK10, MEX3D, GOLM1, MAT2A, PDCD4, ESR1, AHNAK, RPL10, FLNA, ADCY7, TUFT1, FABP1, CNN1,
MAB21L2, IL1A, CTSC, DHRS2, ADIRF, ZNF586, PHYH, HNMT, ABCA3, RBBP7, COL14A1, ZMYND8, GALNT6, ECI2, TP53I3, NLRP2, PWP1, UPB1, CLIC3, ARG1, CIAO3, S100A10, RHCG, FBP1, IDH1,
ZDHHC6, IFIT1, PTGES, INHBA, ALAD, RAP2C, LCE2B, EIF4EBP2, NAT1, SIRT3, NPR3, TKTL1, ALOX5AP, ERAP2, LAGE3, CDK6, VCL, LIF, ITGAV, ALCAM, DES, SCNN1A, YWHAB, ANXA9, CASP7,
TIAM1, AOC1, ATXN1, PALLD, RNF167, LGR4, NVL, PEBP1, IER2, NFIB, GALNT11, IL2RG, MPO, KLF6, BTG1, GAA, HELLS, CRIP1, LAMP1, NUDT4, ADAM19, ATG3, CXCL14, GHR, ZBTB18,
SLC38A1, SPINK1, LRRN3, RPS27L, BRCC3, AMIGO2, AK4, S100A6, PDGFC, ZC3HAV1, PPP1R3C, PLCB3, OASL, IFI27, THBS1, CCNI, GRN, TOB1, STUB1, TRIM22, OLFML3, JADE3, GALNT10, FHOD3, DUSP5,
DPEP1, GPSM2, TMPO, DEFB1, GGCT, PRMT2, LSM5, CAPN2, SMS, FLG, CXCL12, CDH1, MCL1, LGALS4, MX1, SMC1A, IFI6, AK1, IDH2, HMGN4, WWTR1, ACSL5, LYPLA1, PDIA3, ALDOB,
ILK, CLU, EDF1, TSPAN8, SERF2, ECHS1, SH3YL1, BUB3, NEDD4, COMP, HERC5, IFI44, TAOK3, SCML1, HNRNPH3, CDA, SORD, SLC20A1, S100A11, VDR, CBR4, ZNF589, PSMD10, FERMT1, CDV3,
HEPH, GATM, GPM6A, FEZ1, DPYSL3, CCNG2, BPHL, FNDC3B, HSPB8, HSD11B2, MRPS16, SLC26A2, ARL4A, DEGS1, PCOLCE2, SNX1, TTC39A, SUSD5, KLK2, PLAU, GAS6, NQO2, ABCA12, AMMECR1, IFI35,
ISG15, IFI44L, CAVIN3, RNASET2, SNX7, LSM7, GATA6, CTSG, FAM3C, RIN2, EFEMP1, SP110, RBPJ, HPGD, PLEKHJ1, OFD1, FUBP1, ADD3, AEBP1, TTC19

Down-regulated or lower (248):
CASP10, GUCY1A1, GOLT1B, MPPED2, PPM1A, ISYNA1, PUF60, FASN, DLK1, AKR1B1, PRAME, BHLHE41, CXCL8, CLCA4, MYO1D, P3H2, CD300A, NPL, CHORDC1, TNFAIP6, VPS51, FADS2, POU2AF1, CP, MMP7,
FKBP1B, PGD, GNAS, TIMM9, SPA17, SCG2, MAGEA3, ALDH1A1, KYNU, CLEC7A, PMP22, IL2RB, CITED1, HEY1, P2RX5, RCAN2, FMO2, DNAJB6, PDK4, DDIT3, BSG, PTPRM, CYP26B1, TLK2, HSPA6,
ITM2A, PER2, HMG20B, IFRD2, CCDC86, S100A9, GABARAPL1, CLDN10, OXTR, ME1, SLPI, SNX10, LPAR1, TSPYL5, ABCC4, NRN1, KRT6B, CALR, SV2B, SHOX2, ALDH1A2, AIM2, TP63, GTPBP1, FKBP11,
GTPBP8, TRIM29, BANF1, RIOK3, TCEAL9, SHC1, CXCL6, CRABP1, SAT1, GRB7, MS4A4A, LYPD3, SERPINF1, GOT2, IPO13, IRS2, HGSNAT, ST18, CXCL1, FABP5, BEX1, MAGEA6, C5AR1, TFF1, TNFRSF17,
KRT15, HOXB2, COL6A2, PLTP, AQP3, S100A8, FPR1, SCD5, ATP8B1, SPARCL1, TBC1D31, KRT5, ID1, HK2, GPNMB, BEX4, LMO2, PERP, ADM, GLUL, GABRP, FADS1, MS4A1, ATP6V1D, RGS5,
ACP5, GCLM, PNMA8A, UTP18, SEC14L1, TCF25, FAM117A, SERPINA1, PSMF1, TCIM, DHCR7, LAT2, SLC25A14, GRIA2, CYBA, RGS2, PTPRN2, GGA3, COLEC12, RGS1, MREG, RPS4Y1, ADAMDEC1, MCOLN1, RND3,
TFPI2, PDGFD, YBX3, CA11, SPAG6, CA2, NFE2L2, A2M, PLVAP, SCGB1A1, MT1M, EGFL6, CPE, CPM, AGAP1, TGFA, SLC11A2, SLC1A3, PRKAR2B, FGF13, C3, HSPH1, FTH1, CHST7, CCL18,
PEG3, SPRY1, HMGCS1, MEOX2, SDC2, NPY1R, EPS8, INSM1, BEX3, LTF, CLEC2B, CD14, KRT17, TPM4, ZNF226, KDM5D, PROM1, ARID4B, CCL4, RARRES1, WDR7, DHRS9, RETREG1, KRT13, SCG5,
CNIH1, AQP1, CDH6, DLD, GCLC, CHI3L1, HLA-A, POLR2E, GPC4, NPTX2, ELOVL5, MUC4, SLC6A8, AMPD3, MUC5B, MPZL2, ETNK1, CD40, HMOX1, KRT6A, ADAMTS1, CD320, CXCL5, SOD2, VSNL1,
TWIST1, LCK, IGSF6, PCSK1, NAMPT, DNAJB9, SLC2A5, PRMT1, PHACTR2, CHI3L2, PLEKHB1, CD163, PLD3, MAGEA4, SLC39A14, CHGB, CYP1B1, ADORA2B, KCNJ2, MRPS30, HSPA2, WWOX, NTS
